# CSNK1D knockdown 96h MCF7

Organism: Homo sapiens
Source: Enrichr library L1000 Kinase and GPCR Perturbations
Set type: genes differentially expressed after knockdown, knockout, mutation or overexpression of the named gene
Resource: https://clue.io/

Up-regulated or higher (300):
ABCB8, ABHD6, ACRV1, ACTG1, ADCY10, ADGRV1, AFF3, AGAP2, ALDH1L1, AMELX, AMH, AP4E1, AP5Z1, APEX2, APOOL, ARIH2, ARMH3, ATP1B4, ATXN3L, ATXN7L1, BMP8A, BRDT, BTBD7, BTRC, C2orf42,
CACTIN, CBARP, CCN4, CCR10, CDH20, CDK12, CDKL5, CEACAM4, CFAP68, CFAP74, CGGBP1, CMA1, CNR1, CORT, COX10, COX6C, CRTC1, CRYBA1, CSNK1E, CST8, CYP2C9, CYP2D6, CYP3A4, DAZL, DDX4,
DDX49, DGCR11, DMPK, DMRT1, DNAJC28, DOCK5, DRD3, DUSP13B, EFNA2, ELL, EPB41, ERP29, ETV2, EWSR1, FAM204A, FAM20B, FASTK, FGD1, FKBP8, FLJ13224, FN3K, FOXB1, FOXD2, FRAT1, FZD8,
GABRA3, GDF9, GFRA2, GH2, GIP, GIPR, GJA3, GML, GNA12, GOLGA8G, GPR135, GPR137, GPR6, GPR63, GPR68, GRIN2D, GSG1, GTF2F1, GTPBP1, GUCY2F, H2AC15, H4C13, HCFC1, HCRTR1, HDAC11,
HEMK1, HES2, HIF1AN, HLA-DRB4, HLA-DRB6, HNRNPA1, HOXA6, HOXB8, HOXD12, HPS1, HS3ST3B1, HSPA1L, HTR1A, HTR6, HTT, ICOSLG, IFT140, IGHV5-78, IL17A, IL1RAPL1, IL21, IL33R, IL6ST, INTS1, IRGC,
ITGB1, KCNJ9, KCNMB4, KCNV2, KIF1C, KIF25-AS1, KIR3DX1, KRT33B, KRT35, KRTAP4-7, KRTAP9-9, LAMC3, LATS1, LBX1, LIG3, LINC00474, LINC00588, LOC100130331, LOC100130354, LOC100134713, LOC257152, LOC389906, LOC51145, LTB4R2, LY9,
LYPD3, LZTR1, MAGEC2, MAGEL2, MASP1, MBD2, MBD5, MED14, MEF2D, MEP1B, MEPE, MFAP3L, MIA2, MIER2, MIP, MKRN7P, MLN, MRPS18C, MRTFA, MS4A5, MUC3A, NCR1, NDST4, NEUROG2, NFATC4,
NLGN1, NPY6RP, NR2F6, NRDE2, OGFOD2, OMP, OPRK1, OR10C1, OR1A1, OXT, PACS1, PCDHA6, PCDHGB6, PCGF2, PCSK5, PDE11A, PDE12, PDE6A, PDGFB, PDHA2, PDPK1, PEX16, PHF8, PKIG, PLA2G6,
PLEKHH3, PLK3, PLSCR2, POLL, POLR2A, PPP1R2C, PPP1R37, PPP1R3A, PRO2964, PRR3, PTMS, R3HDM1, RAB4B, RAD17, RAG2, RANBP3, RAPGEF1, RBMXL2, RFX1, RMDN3, RNF126, RNF17, RPS20, RPS6, RS1,
RSPH14, S100G, SAGE1, SAP30L, SEC14L4, SHOX, SIPA1L3, SIRT6, SIX5, SLC25A31, SLC39A2, SLC4A10, SLC6A20, SLC75A1, SMG6, SMG7-AS1, SNW1, SOCS7, SPANXC, SPMAP2, SSX5, STAM2, STAMBPL1, STIM1, STK11,
STOML1, TAF13, TAS2R13, TBR1, TEF, TERT, TEX14, TEX28, TEX41, TLL1, TLL2, TMEM127, TMPRSS15, TNK2, TNKS2, TNP2, TOM1, TPT1, TRAPPC14, TRDN, TREH, TRMT44, TRMT9B, TRPC5, TSPY1,
TTTY2, TULP1, TUSC2, UBTD1, UCP1, UNC5C, UST, UTF1, VENTXP1, VPS50, WNT1, WNT6, XIST, YTHDC1, ZBTB17, ZC2HC1C, ZNF205, ZNF324B, ZNF335, ZNF407, ZNF484, ZNF668, ZNF674, ZNF787, ZPR1P1

Down-regulated or lower (300):
BRD7P3, OR1E1, CSDC2, FASLG, GSTCD, HEXA-AS1, GAPDH, SEMA3D, IL3, NECAP2, SLC33A1, MCCC1, TRPC2, RGS6, ZNF471, FASTKD2, FIS1, CACNA1I, FOXE3, DTNB, KIAA0319, KLF17P1, ADAM18, RFX3, MOS,
LOC647070, CD24, GPR25, PROP1, RPL13A, TAS2R7, AOC4P, NEU2, RPN1, GGTLC2, PRRC2C, CPLX2, S100A5, CEP41, TPSD1, YTHDC2, DGCR5, RBPJL, MAST1, MCM3AP-AS1, DNAH6, KNL1, TMF1, PROZ, RAB40AL,
H1-6, GEMIN4, NUDT7, IFNA10, UBE4A, EEF1B2, TMEM238L, FBXO22, ZNF783, PRRG3, LINC01558, TXNRD3, H2BC12, FEM1B, NPY2R, KCNAB3, TRPM3, CRHR1, KANSL3, TAS2R14, RPS28, SLC34A1, OR7C2, AKIRIN2-AS1, MYF5,
SLC25A5, HABP4, GPR12, KCNB2, PRKY, XCR1, IFNA17, CDK3, LOC100287387, LINC00260, TRNAU1AP, FDPS, PPIA, TBX10, S100A13, DCLK2, PCDHA9, SNX29P2, SCAND2P, VCPIP1, RPS3A, IARS2, PLA2R1, TBX4, CTCF,
PHAF1, BCL2, OR7C1, RPL36AL, ZNF41, IL23A, SLC19A4P, OR2S2, SOCS1, ATF7IP, IFNA2, RDH8, PAX4, MAP6D1, EMC1, SLC22A6, RNF24, CASP5, SLC4A5, RERE, PIK3C2A, ADAM20, GLB1L2, PANK3, DRC11,
PHLDB1, CCKAR, GPATCH4, ROCK1, IGHG1, EIF3E, CANT1, TAS2R9, CRYBG2, LMAN1L, GART, GNPTAB, SIM1, ZNF354A, LINC02249, KLHL22, BPHL, NPHP4, ARSF, HUNK, KCNA10, NPHP1, KRT19P2, ZNF3, ZNF614,
POU6F1, MPPED1, RNFT1, USP49, PABPC1, TGFBR1, USP34, ANKRD36BP2, HYDIN, TRPC7, NPVF, LOC79999, PMCH, KRT18, QPCTL, MAP4K5, PKNOX1, RBMS3, GNPDA1, LOC730227, DELEC1, KTN1, HHLA1, ZFR2, POU6F2,
SPR, NFRKB, RPS16, HECW1, GAS8-AS1, RHPN1-AS1, NTSR2, STYK1, G3BP1, LOC100287483, LOC100294145, RPL4, OR2J3, HIPK3, RPL24, TMEM109, SLC19A1, CLTC, ABCG4, C6orf15, TMPRSS2, GFRA3, COPB2, SIRPB1, CYP4A22,
SYNJ2, ESRRB, CCDC30, RPL35A, SLC22A7, SPTLC3, RPL10A, KIAA0509, ARCN1, CACNG5, RIMS2, ARMC9, ANKMY1, DDR1-DT, CACNA1B, ZIC4, ZNF154, KCNJ5, TMSB4Y, USP22, TRGV5, APOL5, PCDH11X, KIF24, SLC13A3,
HTR4, DOC2B, PBOV1, IFNA8, CEP85, SP1, USH2A, IFNA16, NOX3, IFNW1, VEZT, RPL23AP53, OR1F1, RPL5, LHCGR, CRHR2, CHRM5, KCNC2, BOK, SPTBN4, MROH9, OR1D2, DNAH2, OR2J2, PLEKHG3,
BTNL2, H2AP, MTNR1A, SYN3, KIR2DS3, MTR, ANXA2P1, GCGR, OR7A10, ULK4, BRME1, PTPRJ, C13ORF41, CASS4, RGSL1, CDC23, NF1, HMGB1, TTC38, MAPKAPK5-AS1, FBXO21, GPR45, ZNF550, HCRT, ZNF235,
PCDHGA11, BAIAP2L2, MYO3A, GPR31, BEST1, APBB2, RUNX2, ATAD5, IFNA7, MTHFD2, PNLIPRP1, INE1, DYM, GPR75, TRPV5, RPL12, ZNF646, ZBTB33, SOS2, RXYLT1, ZNF749, EXOSC1, CEACAM3, FAM224A, VHL
